Organism: Homo sapiens
Source: Enrichr library Sciplex Drug Perturbation Signatures 2025
Set type: genes differentially expressed after treatment with a drug or compound
Resource: https://jaspar.elixir.no/

Up-regulated or higher (499):
ABCA1, ABHD2, ABLIM1, ABTB3, ACER3, ACOT9, ACTG1, ACTN1, ACTN4, ACTR2, ACYP2, ADAM17, ADAM9, ADAR, ADCY9, ADGRG6, ADNP, AFF1, AGO4, AGPAT3, AGTPBP1, AHNAK, AHNAK2, AKAP12, AKAP13,
AKAP9, AKR1C2, AKR1C3, ALCAM, ALDH1A1, ALDH3A1, ALDH3A2, ALDH3B1, AMBRA1, ANKRD28, ANKRD30A, ANO10, ANXA1, ANXA2, ANXA4, AP2B1, APRT, AREG, ARFGEF2, ARHGAP29, ARHGAP35, ARMH1, ARSD, ASCC3, ASTN2,
ATOSA, ATP6V0A1, ATP6V0D1, ATP6V1A, ATRAID, ATXN10, ATXN3, B4GALT5, BABAM2, BACE2, BASP1, BAX, BAZ1A, BBS9, BCL2L1, BICC1, BIRC3, BMPR2, BSG, BTBD10, CA12, CADM2, CALD1, CALM2, CAMK1D,
CAP1, CAPN1, CAPN2, CAPNS1, CAPZB, CASK, CAV1, CAVIN1, CCDC91, CCNJL, CD151, CD38, CD63, CD81, CDC42BPB, CDC42SE2, CDH4, CDKL5, CDPF1, CEACAM6, CELSR1, CFLAR, CLMN, CLPTM1, CLU,
COL4A3, COL4A4, COPA, CORO1B, COX4I1, COX6A1, COX6B1, COX7C, CREB3L2, CRIM1, CST3, CTNND1, CTSB, CTSD, CTTNBP2NL, CXCL5, CXXC5, CYBC1, CYFIP2, DAPK1, DCAKD, DCBLD2, DCLK2, DDB2, DDOST,
DDX17, DENND4C, DGKA, DHCR7, DHRS7, DMXL2, DNAAF9, DNAH14, DOCK5, DOCK8, DRAM1, DSC3, DSCAM, DSG2, DSTN, DUSP16, EDEM2, EDN1, EFNA5, EGFR, EHD2, EIF4G1, EIF4G3, EML2, EPB41L1,
EPDR1, EPS15, EPS8L2, ERC2, ERLEC1, ERN1, EXOC4, EXT1, FAM107B, FARP1, FBXL2, FBXO22, FEZ2, FGD6, FLII, FLNA, FMN1, FNDC3B, FOXP1, GALNT1, GALNT11, GBE1, GCC2, GDF15, GGT1,
GLIS3, GNAI1, GOLGA4, GOLM2, GPC1, GPC6, GPRC5B, GPX2, GSTP1, HEATR5A, HECTD4, HERC4, HIP1, HLCS, HMGCS1, HNRNPH1, HSD17B10, HSF1, HSPB1, IFNAR1, IGF1R, IGFBP3, IGSF1, IMMP2L, INHBB,
INTS6, IQGAP1, IRAK2, ITGAV, ITGB4, ITM2B, ITPRIPL2, JAK1, JUP, KDM4B, KDM6A, KIAA0930, KIAA1671, KLF7, KLHL5, KMT2C, KRT18, KRT8, KTN1, KYNU, L2HGDH, LDHB, LMAN2, LMBRD1, LOC112694756,
LPP, LRBA, LRP10, LRRFIP2, LTBP1, MACF1, MAML2, MAML3, MAN1A2, MAP1B, MAP2K2, MAP2K5, MAP3K13, MAP4, MAPK10, MARCKS, MBNL1, MBNL2, MDM2, METAP2, MGLL, MIGA1, MKLN1, MKNK2, MLLT3,
MMP7, MRPL13, MRTFA, MSRB3, MTDH, MTPN, MVP, MYADM, MYCBP2, MYH9, MYL12A, MYL6, MYO1B, MYO6, MYOF, NBEAL1, NCAM2, NDUFAF6, NEBL, NEDD4, NFAT5, NHERF1, NKAIN3, NLN, NR3C1,
NRG1, NTN4, NUAK2, NXPE3, OPHN1, OPN3, OPTN, ORMDL2, OSBPL1A, OSBPL8, P3H2, P4HB, PABPC1, PACSIN2, PALLD, PAPOLA, PAPPA, PAPSS2, PARD3B, PAWR, PCCA, PCDH9, PCED1B, PCYT1A, PDXK,
PERP, PFKP, PFN1, PGPEP1, PHLDA3, PICALM, PITPNC1, PKM, PKN1, PLCD3, PLEC, PLIN3, PLPP1, PLXNB2, PNPLA2, POLH, POLR2L, POTEF, PPFIBP1, PPM1D, PRDX5, PRG2, PRKAR1B, PROCR, PRSS23,
PTBP3, PTEN, PTMS, PTPN9, PTPRJ, PTPRK, RAB11FIP1, RAB21, RABAC1, RACK1, RASEF, RASSF3, RDH11, RELB, RFX7, RHOA, RHOC, RIOK3, RIPK2, RNF111, RNF145, RNF19A, ROCK1, RORA, RPAIN,
RPL15, RPL18, RPL23, RPL29, RPL30, RPL7, RPLP1, RPLP2, RPS11, RPS15, RPS19, RPS2, RPS21, RPS29, RPS4X, RPS6, RPS6KA3, RRM2B, RTN3, RTN4, S100A10, S100A11, S100A6, SAFB2, SAMD4A,
SAMD5, SBF2, SCRIB, SELENON, SERF2, SERPINE1, SERTAD2, SFTPA2, SH3RF1, SHTN1, SLC30A5, SLC35D4, SLC35E3, SLC35F3, SLC38A1, SLC38A10, SLC41A2, SLC7A11, SLFN5, SMAD3, SMAP1, SNF8, SNRPB, SOX9, SPACA6,
SPECC1, SPG11, SPIRE1, SPPL2A, SRGAP1, SRPK2, SSBP2, STAT3, STAT4, STK39, STOM, SUCLG2, SUMO2, SVIL, SYNE2, SYT1, SYTL2, TAB2, TAGLN2, TANC1, TANK, TAPBP, TBC1D2, TBC1D5, TCP11L1,
TEAD1, TECPR1, TFPI, TFPI2, TGFB2, TGFBR2, THSD4, TIGAR, TKFC, TKT, TLE5, TLK1, TLN1, TM4SF1, TM7SF3, TMEM123, TMEM135, TMEM156, TMOD3, TMPRSS4, TMSB10, TNFAIP2, TNFAIP8, TNFRSF10B, TNFRSF21,
TNFSF15, TNIP1, TNS3, TP53I3, TP53INP1, TPI1, TPM3, TRAK1, TRAM1, TRAPPC6A, TRIM16, TRIO, TSKU, TTC7A, TTLL10, TUBA1A, TXNRD1, UBA1, UBB, UBC, UBE2E2, UBE2H, UBL4A, UEVLD, UGDH,
USP22, USP33, USP53, USP9X, VIM, VPS13B, VPS13C, VRK2, WASF2, WNT7B, YBX3, YIPF4, YWHAB, ZBED5, ZBTB20, ZBTB38, ZDHHC9, ZFC3H1, ZFHX3, ZFP36L1, ZFP36L2, ZNF518A, ZSWIM6, ZYG11B

Down-regulated or lower (500):
PTPRG, XRCC2, TRAPPC12, HSP90AB1, C5, CPLX2, MACROH2A1, KPNA4, SRRM2, BIRC6, PSD3, NUCKS1, FOXJ3, DNM1, VDAC2, PIGL, TFDP2, ATP1B3, GSE1, KIF23, NFATC3, TAF15, RNF213, WDR33, CUX1,
KANSL1, NOSTRIN, NR6A1, XPO4, EPN2, TBX18, CNTNAP3B, USP36, SLC3A2, TUFM, WDFY3, R3HDM1, MUC5AC, PUM2, RGS3, FANCC, RBFOX3, ATXN7L1, CACNA1D, UBP1, IGF2BP3, MIS18BP1, IQGAP2, TCERG1, NCOA3,
ATAD2, RSF1, TGOLN2, RBM15, AP3B1, PCSK5, POLA1, IRS2, AATF, TCF12, MTHFD1L, PHGDH, GART, MTCL2, TRA2B, TAF3, PRC1, AVPI1, ST3GAL3, ABCC4, NCAPG2, VCP, KNL1, FTL, ARL4C,
BRIP1, ZMYND8, PUM1, IPO9, HAUS6, VPS54, CRTAP, CYRIB, SMOX, AOPEP, EIF4A1, ZNF609, BAIAP2L1, USP3, SLC35B4, SEC63, ANKFY1, LRRFIP1, NT5C3A, DIS3L, SRSF10, TNPO3, GRAMD1B, PMEPA1, FAM168B,
TET3, PTGES3, PIAS1, ID1, SMARCC1, TIMELESS, RBL1, SLC9A2, CNTN1, PHF20, TUBA1B, CHST11, MTFMT, HNRNPA2B1, KAT6B, TSEN2, CLIP1, SMARCC2, SLC12A2, NUP98, NSD2, SNTB2, UBR5, DNAJC5, SENP6,
NAP1L1, DBF4, RPL19, PRTG, CCDC138, MYO10, MGAT5, PHACTR4, CIP2A, CFH, CHD9, GCLM, CHAF1A, HSP90AA1, AGFG1, IQCB1, SLC23A1, KIF4A, CLDN2, HSP90B1, DIAPH3, TMED9, BRCA2, NSD3, KIF18B,
TBC1D8, YWHAE, LDLRAD3, CAMKMT, CD44, CNOT10, GINM1, HACD2, UNC13A, CENPP, SHLD1, LRP5, ARHGAP11B, STK24, WDR62, TMPO, VEZT, MTUS1, CELF1, IMMT, PRIM2, ELMO1, RALY, PIK3C2B, HDLBP,
KHDC4, AKR1B10, UTRN, TXLNG, PRKD2, PDE4D, MPHOSPH9, TMTC2, LRIF1, EPAS1, PER2, CEP192, DDX56, GAPDH, CEP128, CENPF, MED13L, GDNF, AHCYL2, MLLT10, PARPBP, ANKRD17, SLC20A2, NRP1, NTRK3,
SEPTIN6, PDIA3, TPD52, PDE7B, TMEM245, TPX2, ABCC2, DGKD, SET, PPP6R2, GPRIN3, PBX1, RBPMS, PRR11, SMIM44, GFPT1, NRDC, PAICS, BMP6, UBE3C, HIPK2, GPATCH8, STIP1, SPC25, LARGE1,
NAMPT, HP1BP3, FLNB, RTTN, SON, MAP7, SREK1, IL1R1, STK32B, UGGT1, ATE1, MCM7, GABRB3, NEO1, UQCRC2, LPGAT1, TPT1, UBE2D2, FIGN, SSH1, LIN52, ELOF1, SKA2, TACC2, WDFY2,
ECT2, CSE1L, SLIT3, RAD51B, BMPR1B, HSPA5, FN1, LUC7L, SMAD5, SETD5, PTPRM, KHSRP, PDE3A, NOL11, GNPDA1, CNNM2, ATAD5, NRCAM, RPS8, NCAPD2, LAMB1, PTAR1, PDE8A, PRKCA, DNA2,
USP37, HNRNPC, TRAP1, PIBF1, ANK3, ZNF207, WDR73, GSR, ZNF146, RFWD3, PCDHB16, CCDC57, PARD3, LRPPRC, KIF20B, MCM4, SMC4, FGB, SIPA1L1, PPP6R3, ASPM, KNTC1, SCD, NOP56, RBM25,
LSM14A, LUC7L3, PNPT1, MEGF9, RHPN2, MDN1, MPP3, DEK, IARS1, CANX, TBC1D14, RRBP1, NOTCH3, ELF2, UBE2I, ZNRF3, MYO19, MINK1, WDR20, KIF14, GIGYF2, COA1, TSG101, FAF1, CRTC3,
MMS22L, CASP8AP2, EHBP1, PPP1CB, B4GALT1, KPNB1, PPIB, MUC5B, CHCHD3, CALR, UPF3B, PTK2, SH3D19, CARNMT1, RAD54L2, CDK5RAP2, UBE2O, XPO1, CMSS1, AFG2A, USP32, SAE1, CPSF7, ELL2, MCU,
N4BP2L2, SLF2, MAP3K20, RICTOR, PELP1, NFIA, SRPK1, KLF5, AAK1, EMSY, ITGB5, RAB10, CYP4F3, EML4, THADA, NDUFAF2, RPL23A, PTGR1, PRKDC, ABCC3, LARP1, MKI67, DTL, SIPA1L3, ASAP2,
NPAS2, G3BP1, PDE4B, ARID2, KIAA1958, PRRC2C, NUFIP2, LDLRAD4, MCM8, STIL, KIF13A, ARHGAP32, UBE2G1, FGFR1, MAGI3, ZNF638, MSH2, LRP8, DENND5B, DIPK1A, FMNL2, CBFB, ECE1, THSD7A, BRI3BP,
SETX, CLASP1, CTBP2, PTBP1, GPCPD1, CSNK2A2, PSIP1, MGST1, SH3PXD2A, FANCA, KANK1, POLK, SETBP1, RAPH1, KDM3B, NOP58, UBA2, PUM3, SMCHD1, ACSL3, POLR1A, WDR43, GPATCH2, ASH1L, BRCA1,
CERS6, AGAP1, BCAR3, GSTCD, NFE2L2, SGO2, SPIDR, CKAP5, CENPE, KDELR1, ST6GAL2, UNK, TBL1X, AGR2, RBM47, SUPT16H, WNK1, SPATS2, CHRNA5, PDE10A, SERPINA2, TTC39C, SNAP25, PIK3CB, ETNK1,
ARHGEF28, CNKSR3, OSBPL10, CATSPERB, OLA1, TCF7L2, GTSE1, RAP1B, DIAPH1, RBFOX2, DHDDS, PM20D1, RBM6, NHSL1, SRSF4, AARS1, FZR1, ARID1A, STXBP5, TPR, PLA2G4A, MYO1E, TOP2A, PLCB1, PRPF8,
IPO7, ARHGAP26, VKORC1L1, ABCC1, DIS3L2, GPD2, INTS7, ANAPC5, DNM2, GEN1, EGLN1, TUBB, WWOX, NUDCD3, RSPO3, ARHGAP5, ATXN2, WDHD1, RNF34, FANCI, SLC1A5, SLC7A5, BLM, ATXN1, CRK

Set: A549 HESPERADIN 1ΜM 24H
